Organism: Homo sapiens
Source: Harmonizome dataset CM4AI KOLF21J CRISPRi Gene Perturbation Atlas
Set type: gene perturbation
Association: gene-gene perturbation associations by differential expression of gene A following perturbation of gene B
Measurement: gene expression by RNA-seq

Increased expression (270):
BEAN1, ZACN, DGCR6, ZNF593OS, CFAP107, ITGB2, CSNK2A3, CLNK, SAMD5, PARVG, JSRP1, CAPN9, CRYBB3, NPHS2, FAM209A, PLIN1, PEAR1, FMO3, RAD9B, OPRK1, PTPRQ, S100A14, PYGM, GATA1, OR2A7,
C17orf114, ZBTB42, IL18R1, SLC39A5, STPG1, MS4A13, ABHD15, HCRTR2, KHDC3L, SLC28A2, OR1L6, TCAF2, ADAMTSL5, IL1R2, NOTUM, TIMD4, GNRHR, LOC105378220, HIC1, GATA2, EPHB3, CD70, GPR37L1, HIGD1C, OR6B1,
LOXL4, MYL7, SPACA5, GSTT2, HBM, GPR83, MROH5, VSX1, BMP5, LGALS4, SPHK2, SYT15, SP9, NLRP11, SLC30A4, TMPRSS11F, FAM90A26, CFAP74, RASL10A, TXLNB, SLC6A3, UCN, NPAP1, TAS2R3, IRF5,
DNAI2, PRB4, MTNR1B, KLHL33, PTPRC, ACOT1, ZNF436, IZUMO1, OR2A5, FGD2, SCGN, ZSWIM2, GPR151, HES3, GLYAT, ERVK3-1, OR2AG2, KCNJ5, ASB10, TLX2, TNNI1, BHLHA9, TMEM235, SLC26A9, A4GALT,
ADGRE3, XAF1, PPBP, NXPH4, ANXA10, PRSS41, PRR4, RAB7B, SLC8B1, RTL5, TDRD12, IFNL4, LMOD3, KCNN4, P2RX2, ANKRD20A1, IQCF5, NOCT, MKRN3, KLHL41, NIM1K, LCT, CFAP65, AQP8, HHATL,
ALPG, QNG1, SMIM23, FBXO40, MPIG6B, LOXHD1, PRRT1B, FOXF1, GPR150, SERPINB7, SERPINB3, SPMAP1, LRRN4, NPIPA6, PSG9, TEX54, H1-8, SPATA9, SVOP, ZC3H11D, FGG, NTN5, DAPL1, DAW1, LY6G6C,
MSANTD1, EPX, TMEM86A, LRRK2, GPRC5A, GALNT15, ANKRD2, KCNH3, APOBEC3H, THEM5, C1QTNF9B, TMPRSS13, CYP3A43, OR9H1, TTC36, COMMD4, XCR1, NKPD1, ABCA13, C5AR2, GCSAML, CD300LF, TMEM150B, SMIM22, SLC2A5,
PYHIN1, CES4A, CEACAM21, GBP3, ELOVL3, KIF4B, IER5L, OR52I2, TBC1D26, MAPK15, PPP2R2B, TMOD1, EMILIN3, RNF128, JPH3, MARCKS, BSN, ZNF140, KANSL1, QRSL1, CCDC134, NDUFS7, CHUK, MFAP2, CREG2,
PSMB9, BCL9L, FSAF1, NDRG4, CGRRF1, ATXN7L2, SLC36A3, DCAKD, DIRAS1, FCRLB, FNDC5, MAP3K1, KCNC1, AURKB, RBPJL, RBFOX2, LRRC8A, NRSN2, PGM2L1, FAM133B, GFRA1, RPS9, TMEM109, CRTAP, PPDPF,
ZNF320, MARCHF11, CPNE3, RRP1, PGPEP1, BRCC3, U2SURP, NINL, GREB1, ADGRA2, ARFGEF2, EHD3, BIVM, MALSU1, SSU72, SEC63, ZNF70, FAM151A, TLR5, KLK4, ENOX2, TMPRSS11E, TMEM86B, POLD2, OR6A2,
CSPG4, POU5F1, GABRG3, PRELID3A, APAF1, PPM1G, CDC7, ATP2A3, EID2B, YBX3, TDRD7, ICAM3, GNG11, SPDL1, PTPN4, PARD6B, SSTR2, CD24, FAM169A, MAD2L1

Decreased expression (109):
MINDY1, TMEM17, FERRY3, FBN2, PDE1B, ACTA1, C1QTNF7, FAM43B, FGF16, ZFP28, IL15RA, PARP15, P2RY8, ICAM5, TRPV6, WNT8B, HLA-DPA1, GLUD2, CRB1, RNASE1, FER1L6, MS4A12, TNR, CCR9, C6orf163,
RBM46, NHLH1, SPRR2F, ADGRG3, TMEM238L, ARHGAP40, CASQ1, SPMIP8, EPHA5, FLI1, ADAM8, CXCR5, AKNAD1, MAMDC4, ATP2B3, ENTPD3, RGS22, SCART1, YKT6, PLPPR4, GMPR2, ST3GAL6, TICAM2, PRPF18, GMEB1,
GOLIM4, DOK4, FLNC, TMEM175, PCDHB9, H4C8, BCL3, SPDYE21, AP2A1, DNAAF2, LUC7L2, TULP4, ZNF638, ACCS, TRIM52, TSPYL4, LHX4, WDR12, CSNK1G3, VPS13A, ERV3-1-ZNF117, IDH3G, TGFBR3L, VRTN, ZDHHC2,
PCDHAC1, ZNF764, RASGRP3, PRDX3, KIFAP3, CLSTN2, TNKS2, SCARB2, H4C2, MPV17L2, ADAMTS15, FCGBP, LRP12, MICAL1, LAMP1, GLYR1, TDRD3, COPS8, ZNF354B, NEBL, VSTM5, GTF2E2, C22orf23, NUP88, ROBO3,
SDHAF1, FAM120C, CALU, UNC50, SRM, TUBB4A, TFB2M, DNER, CACNA1G

Set: CSF1
colony stimulating factor 1 (macrophage). The protein encoded by this gene is a cytokine that controls the production, differentiation, and function of macrophages. The active form of the protein is found extracellularly as a disulfide-linked homodimer, and is thought to be produced by proteolytic cleavage of membrane-bound precursors. The encoded protein may be involved in development of the placenta. Alternate splicing results in multiple transcript variants. [provided by RefSeq, Sep 2011] (NCBI Entrez Gene Database, 1435)
